Organism: Mus musculus
Source: Enrichr library Microbe Perturbations from GEO
Set type: genes differentially expressed after infection
Resource: http://www.ncbi.nlm.nih.gov/geo/

Up-regulated or higher (438):
Arg1, Prr13, Apoe, Gsk3a, Il1a, Ubc, Fth1, Cmip, Ptma, Ube2r2, Rflnb, Zfp36l1, Capza2, Agr2, Hdc, Lrba, Ccl9, Lgals4, Rbp2, Lgals1, Irf1, Cpt1a, Xbp1, Krt20, Gapdh,
Srpra, Gml2, Rrbp1, Sgk1, Pisd, Il1rn, Ero1a, Gm10845, Slfn1, Gnas, Hnrnpa2b1, Atl2, Psmd1, Ly6a, Ftl1-ps2, Igha, Uba2, Pdia3, Ptpn1, Azin1, Grina, Ldlr, Lpp, Rab5if, B2m,
F11r, Eeig1, Acaa2, Tmed7, Sat1, Gm11847, Litaf, Noct, Acod1, Hpcal1, Reg3b, Psmc6, Ceacam1, Smad4, Rps3a1, Sumo3, Hif1a, Mt2, Tat, Ly6e, Nfkb1, Hap1, Erdr1x, Rsrp1, Rpl7,
GM19491, S100a11, Itgb1, Emp1, Tmem176b, Igkv4-72, Cdcp1, Plscr1, Sft2d1, Tmod3, Tpi1, Eif2s3x, Col4a2, Cd47, Hk1, Rpl28, Nckap1, Ctsl, Lmo7, Ccnl2, Ptp4a1, Il10rb, Btg2, Hspa5, Fkbp1a,
Hk2, Tkt, Fos, Rack1, Ddit4, Slfn2, Anxa1, Rars1, Hsp90b1, Selenof, Sprr2a1, Csnk1a1, Ctss, Becn1, Ahnak, Myh14, Abcc3, Prdx6b, Ppa1, Ran, Igtp, Marcksl1, Cxcl9, Actn1, Serpinh1,
C4a, Dynll1, Gm15772, Vapa, Slpi, Hmox1, Myo1d, Mcfd2, Capns1, Trim25, Rps2, Msrb1, Slc35d1, Ly6c1, Smpdl3a, Cebpb, Eng, Hspa8, Atp1a1, Dbnl, Timp1, S100a10, Ugdh, Susd6, Trak1,
Rplp0, Srsf5, Sprr2g, Plet1, Mmp10, Furin, Acsl5, Thbs1, Atp6v0c, Rbbp7, Dnaaf10, Pabpc1, Tmem165, Col5a2, Cxcl1, Psma3, Gtpbp2, Scx, Gsr, Alas1, Aldoa, S100a9, Gnai2, Fn1, Pfkl,
Tmsb4x, B4galt6, Prdx6, Reg3g, Eif6, Prkar1a, Hp, Rac1, Igkv4-70, Cd14, Lgals3, Myadm, Hint1, Npm1, H2-K1, Atp5f1a, Ralbp1, H3f3b, Perp, Plat, Esd, Tubb5, Ctdsp2, Cs, Il1r2,
Cct4, Il1b, C3, Copb2, Igk-V1, Tspan8, Pcbp2, Basp1, Mmp7, Rps6, Coro1c, H2-Q7, Gm7367, Tspo, Ctla2a, Irgm2, Cyc1, Chil3, Ier3, Tnfaip2, Rnf10, Slfn4, Tgtp1, Anxa2, Fscn1,
Dmbt1, Lrg1, Prss32, Cog6, Dynlt1a, Sparc, Cct7, Gpx3, Bgn, Sri, Gpi1, Cldn7, Cltc, Spink4, Col1a1, Sec61a1, AI506816, Lilrb4b, Slc12a2, Ndufs2, Mia2, Krt7, Adamdec1, Cd63, Cebpd,
Fcgbp, Cmpk1, Dstn, Ngp, Plin2, Mmp14, Hmgn1, Cstb, Myh9, Col1a2, Serinc3, Tab2, Serping1, Degs2, Anxa11, Tax1bp1, Eef2, Rps11, Tmed2, Acadl, Tyrobp, Vasp, Prdx5, Vil1, Gpx2,
Muc17, Kcnk1, Rps10, H2az1, Gstp1, Actg1, Gml, Slc25a28, Mmp9, H2-D1, Lrrc59, Clic1, S100a8, Ldha, Plp2, Krt19, Lcn2, Rpl7a, Rnf149, Serp1, Dcn, Idh1, Txndc5, Igkv4-59, Ap1s1,
Lyz2, Ubl3, Anp32b, Psma6, Ahcyl1, Tra2b, Ccl2, Cxcl2, Dbi, Mrfap1, Ak2, Selenot, Tuba1a, Flii, Hsp90ab1, Mpeg1, Ppia, Mir686, Dusp1, Tmem234, S100a6, Retnlb, Tmsb10, Eno1b, Rps19,
Id2, Rnaset2a, Lrrc58, Gbp2, Tpt1, Aldh9a1, Tuba1b, Lta4h, Calm2, Ywhag, Nfkbia, Psap, Nfe2l2, Gabarap, Bhlhe40, Tmem119, Ddx39b, Mmp3, Eef1a1, Pglyrp1, Slc25a20, Atp1b3, Dscaml1, Rpn2, Eif3c,
Mcl1, Fkbp5, Saa3, Gsto1, Arf4, Shisa5, AU040320, Txnrd1, Lamc2, Asns, Serpina3g, Golm1, Srsf2, Dync1h1, Socs3, Cps1, Ywhah, Srsf6, Fam162a, Hsd17b11, Fbl, App, Prom1, Clic4, GM19286,
Tm9sf2, Fkbp4, Morf4l2, Rab5c, Rnf141, Shroom3, Wdr1, Calm1, Ifitm3, Morf4l1, Arl1, Mapk6, Txn1, Saa2, Sec61g, Akr1b8, Svil, Selplg, Lgals3bp, Pcbp1, Tuba1c, Gng5, Sprr2b, Cxcl5, Ybx1,
Iigp1, Gorasp2, Fam120a, Scd2, Snx3, Hdlbp, Clk1, Ctnnb1, Hsph1, Eif1, Gbp7, Pkm, Rtn4, Rela, Hspa9, Col4a1, Rhob, Papss2, Ifi211, Gm11353, Gbp3, Ndrg1, Tmed10, Blnk, Rpl3,
Atf4, AW112010, Ssr3, Pgk1, Prkcsh, Serpinb2, Spint1, Pgam1, Mt1, Nucleolin, Itm2b, H2-K2, Ppp1r21

Down-regulated or lower (162):
Actb, Ada, Ang3, Anpep, Aoc1, Apoa1, Apoa4, Apoc2, Arhgdib, Atp5c1-ps, Atp5f1e, Atp5if1, Atp5po, Bin1, Btf3, Ccl25, Ccr6, Cd19, Cd24a, Cd37, Cd52, Cd53, Cd74, Cd79a, Cd79b,
Cd83, Cdhr5, Cfl1, Clca1, Coro1a, Cox7a2, Cox7c, Crip1, Cubn, Cyp2b10, Cyp2d12, Cyp2d26, Cyp3a11, Cyp3a16, Cyp3a25, Cyp4v3, Ddc, Defa-rs12, Defa2, Defa17, Defa20, Defa24, Defa26, Dhrs1, Dnase1,
Elob, Fabp2, Fabp6, Fahd1, Fam151a, Gimap4, Defa35, Gm10221, Rps18-ps6, Defa30, Ighv1-74, Rpl27a-ps4, Gm6570, Gstm1, Gstm3, H1f2, H2-Aa, H2-Ab1, H2-DMb1, H2-DMb2, H2-Eb1, H2-Oa, H2-Ob, H2-Q1, H2ac6,
Hadh, H3c14, Ighg, Ighg2b, IghmAC38.205.12, Ighv14-2, Igk-V28, Igkc, Igkv12-46, Igkv6-23, Itln1, Jund, Krtap5-1, Lct, Lgals2, LOC100043921, LOC381765, LOC544903, Ltb, Maoa, Mfge8, Mgst3, Micos10, Mif4gd, Mme,
Ms4a1, Myl12b, Ndufa7, Nherf1, Nop10, Oat, Ocm, Pdzk1, Pepd, Pigr, Plac8, Plk3, Pnp, Ppdpf, Psmb10, Ptms, Ptprcap, Rac2, Reg3a, Rpl13, Rpl22l1, Rpl27a, Rpl34, Rpl36, Rpl41,
Rpl6, Rps15a, Rps16-ps2, Rps23, Rps24, Rps27a, Rps27rt, Rps28, Rps5, Rps7, Rpsa-ps10, Scp2, Slc27a4, Slc31a1, Slc34a2, Slc3a1, Slc3a2, Slc51a, Slc7a9, Smdt1, Snrpb, Sod1, Sprr2e, Sptssa, St3gal4,
Sult1b1, Tff3, Tmem123, Ubb, Ubl5, Ugt2b34, Uqcr11, Uqcrq, Vnn1, Xpnpep1, Ywhaz, Zg16

Set: Yersinia enterocolitica_mouse_Peyer's patch_GDS2100_microbe:86
Study: GDS2100
